Organism: Rattus norvegicus
Source: Enrichr library SysMyo Muscle Gene Sets
Set type: genes differentially expressed in disease samples or models against controls
Resource: http://sys-myo.rhcloud.com/

Down-regulated or lower (198):
Papss1, Prim1, Rab14, Nedd4, Hnrnpk, Cand1, Ppia, Ccnd2, COBA1, Cadps2, Rbp1, Rps15, Lsm14a, Ssrp1, Csrp2, Nfib, Ptprf, Pdia3, Map3k12, Ube2i, Nap1l1, Suco, Eif4ebp1, Npm1, Rtn1,
Ppib, Eef2, Plagl1, Ddx46, Prss35, Ywhaq, Gatm, Hnrnpab, Xrn2, Grb10, Cd82, H3f3b, Stmn1, Vcan, Lmnb1, Kpnb1, LOC100365063, Cox7a2l, Bclaf1, Cdo1, Anxa2, Cp, Ptn, Ywhah, Pnn,
Mogs, Cd24, Pgrmc1, Klf10, TISB, Tubb2b, F1M1G7, Rpp21, Sfpq, Csrp1, Ptbp3, Tpm1, Basp1, Smc4, Rps4x, Capn6, Sec31a, 1433Z, Mgat2, Lrp2, Hmox1, Pard3, LCN2RPS6KB1, Egr1, S100a10,
Cav3, Plpp2, Gpc3, F1M710, Frmd6, Cnn3, Dcakd, Rpl18, H2AFX, Ubfd1, Myog, Celsr2, Hnrnpa1, Nup58, Aspn, Tuba1c, Marcks, Col5a2, Cask, Casq2, Gdf10, Rpl3, Cpt1a, Casp2, Col2a1,
Nr2f1, Sec11a, Cdk13, Hnrnpf, Ppial4d, Slc15a2, Sec61b, Rfc4, Erbb3, Dusp6, Pex5, Mcm6, Igfbp3, Rpl13a-ps6, Top2a, Asf1b, CALX, PTPRZ1RBM39, Ccnl1, LOC100364712, Dhx9, F2r, Acat2, Anxa1, Pdgfra,
Lgals7, Akap8, Ezr, Apex1, Srsf2, Krt19, Samd4b, Bex3, Hmgb2-ps6, Tmpo, Alcam, Dlk1, Igf2r, Cpd, C1d, Rpl27al3, Prpsap1, Mllt3, Ss18, Anxa4, Arf4, Eif3m, Ywhag, Hmgb2l1, Rrad,
Jun, Cdk4, Gata6, Cdk1, Ago2, Plk4, Ndn, Agrn, Ccnb1, Gnl3, Gclm, Rps10, Sorbs2, Tmem129, Mmp14, Csnk2b, Tkt, Map3k1, Gnai3, Sub1, Lpar1, Col12a1, Ptma, Cx3cl1,
Tubb5, Acot1, Akap12, Maea, Psat1, Btg1, Adh1c, Enpp3, Btg3, Eif4h, HNRNPUTRA2B, Rbbp7, Epcam, Cmss1, Postn, Cdk7, Lamp2, P4hb, Pja2, Col5a1, Mia, Ddx39b, Ptbp1, Rcn2

Gene list: MGS17 Rat extraocular age45d v birth PMID 15138310
Study: PMID:15138310
